Depletion Aldh1A2 Blocking Jurkat GSE136416 1
Homo sapiens, Enrichr library RNAseq Automatic GEO Signatures Human

Study: GSE136416
Set type: genes differentially expressed between conditions of a GEO RNA-seq study

Up-regulated or higher (250):
AC026348.1, AC092835.2, AC254944.1, ACER3, ACSM2A, ACVR2B, ADH4, AFF2, AFF4, AGL, AHI1, AKT3, AL109923.1, AL135791.1, AL365202.1, AMD1, ANAPC10, ANAPC4, ANKRD45, ANP32E, AP000275.65, APOL6, ARL2-SNX15, ARMC10, ASNS,
ASS1, B3GAT2, BAZ1A, BCAT1, BET1P1, BLOC1S5-TXNDC5, BRAF, BRCA2, CAB39L, CASD1, CATSPER3, CCDC43, CCDC59, CCER2, CD58, CDC42BPA, CENPQ, CEP164P1, CEP41, CEP55, CEP70, CH507-9B2.9, CHRNA5, CHURC1-FNTB, CLIP4,
CMAHP, CNTNAP2, COA6, COG3, COL24A1, CPAP, CSE1L, CTC-429P9.4, CTC-432M15.3, CTD-3074O7.11, DENND4A, DOCK11, DYNAP, EAF2, EEF1E1, EIF2A, EIF2S2, EIF3E, EIF5, EIF5A2, ELOVL6, ETAA1, EXOSC9, FABP5P7, FAM209A,
FERP1, FSIP2, GARS1, GCC2, GCSHP5, GOLGA8O, GPCPD1, GPT2, GRPEL2, GXYLT2, HAUS6, HEATR5A, HLA-V, HLTF, HMGB1, HNRNPA1P16, HNRNPA3, HSP90B1, IARS1, IFI16, IL1RAP, INO80B-WBP1, ITGA2, ITGB3BP, KBTBD11-OT1,
KHDC4, KLRK1, LAMA5, LARS1, LIMA1, LIPT1, LOC102724560, LONRF1, LRRC37A, LRRCC1, LY96, METTL8, MISO1, MOB1B, MORC4, MRPL48, MRPL50, MRPS10, MRPS18C, MT-ATP6, MT-ATP8, MT-ND2, MT-ND3, MTATP6P1, MTHFD2,
MTND1P23, MTRES1, MYH14, NADK2, NAE1, NBPF10, NBPF26, NDST3, NDUFAF4, NDUFV2, NEMF, NME1-NME2, NOP58, NPIPB6, NPIPP1, NUCB2, NUDT4, OSBPL1A, OSGEPL1, PCDHGA10, PDCD5, PDZD8, PGBD4, PHF14, PLCE1,
PMAIP1, PPT2-EGFL8, PRP4K, PRSS23, PSAT1, PSIP1, PYURF, RBM25, RBM41, RBM48, RENBP, RIF1, RIGI, RP11-108O10.8, RP11-111K18.1, RP11-134F2.8, RP11-140L24.4, RP11-15K19.2, RP11-463D19.2, RP11-466H18.1, RP11-490K7.4, RP11-497H16.5, RP11-500M8.7, RP11-641D5.1, RP11-673C5.1,
RP11-762I7.5, RP11-777B9.5, RP11-903H12.5, RPAP2, RPAP3, RPL17-C18orf32, RPL34, RPLP0P6, RPS23, RPS25, RSL1D1, RSL24D1, RUNX2, SASS6, SDAD1, SENP3-EIF4A1, SEPTIN14P19, SET, SIK1, SLAMF8, SLC26A10P, SLC7A11, SLF2, SMCHD1, SMG1P1,
SMG1P7, SNX2, SOCS5, SORD2P, SRP72, SSB, ST20, SUCO, SUZ12, SYNJ2BP-COX16, TAF1B, TAF1D, TATDN1, THAP6, THOC1, TIGD7, TLR9, TM6SF1, TMEM126B, TMEM161B, TMEM170A, TRAV18, TSACC, TTC27, TUBE1,
U2SURP, UBE2Q2, UBE2Q2P16, UBE2V2, USP44, VKORC1L1, WNT2B, XPO4, XPOT, ZNF107, ZNF121, ZNF177, ZNF189, ZNF354A, ZNF511-PRAP1, ZNF516, ZNF518A, ZNF583, ZNF670, ZNF697, ZNF701, ZNF721, ZNF766, ZNF788P, ZNF891

Down-regulated or lower (250):
ABC13-48559800H2.1, ABCD1, ABHD14A, ABHD17A, ABHD8, ABTB2, AC005943.2, AC009133.22, AC093724.2, AC129492.1, ACTG1, ACTN1, ADAT3, ADGRG1, ADM, ADORA2A, AGPAT2, AJM1, AK4, AK4P1, AL161905.1, AL589743.1, ALDH16A1, ALDH1A2, ALDOA,
ALDOC, ALKBH5, AMDHD2, ANKRD37, ANKZF1, ANTKMT, ARMC5, ATP5F1D, BCKDHA, BCKDK, BEND5, BHLHE40, BNIP3, BNIP3L, BTBD2, C12orf57, CACFD1, CD4, CDHR1, CERCAM, CHPF, COMTD1, CTD-2192J16.20, CTXN1, DDIT4,
DDT, DEPP1, DGCR6L, DGKQ, DHCR7, EEF1A1P5, EFNA3, EGLN1, EGR1, EMC6, ENO1, ENO2, FAAP20, FADS2, FAM162A, FAM89B, FASN, FBXL8, FGD5, FGFBP2, FOSL2, FZD2, GAPDH, GBE1, GCHFR,
GLUL, GNA11, GNA15, GNB2, GNRHR2P1, GPI, GUCY1B1, GUK1, GYS1, H1-10, H2AC19, HCG4P3, HDAC7, HDHD5, HILPDA, HK1, HK2, IGFBP2, IGHV3-29, IL32, INPP5K, ISY1-RAB43, JAM3, JMJD7, KDM3A,
KDM4B, KDM6B, KLHL26, LA16C-431H6.6, LDC1P, LDHA, LGMN, LILRB3, LIME1, LINC03040, LONP1, LRRC24, LSS, LYL1, MAGEA2B, MED15, MEX3D, MGAT1, MIF, MKNK2, MOB3A, MPI, MT-CO1, MTFP1, MTRNR2L1,
MTRNR2L10, MTRNR2L11, MTRNR2L8, MVD, MXD3, NARF, NCKIPSD, NDRG1, NDUFC2-KCTD14, NICOL1, NRN1, NSMF, NUBP2, NUDT18, P4HA1, PALM2AKAP2, PDK1, PFKFB3, PFKFB4, PFKL, PFKP, PGAM1, PGAP6, PGK1, PHF19,
PI16, PIDD1, PIK3R6, PKM, PLEKHF1, PLEKHG3, PLOD1, POFUT4, POLD4, POLG, PPFIA4, PPP1R16B, PPP2R5B, PPP4C, PRKCG, PROSER2, PRR29, PRR7, PSD4, PTPRCAP, PTPRF, RASAL1, RASSF1, RASSF7, RCOR2,
RINL, RNASEK-C17orf49, RNF113A, RP11-1212A22.1, RP11-212D19.4, RP11-295K3.1, RP11-330H6.5, RP11-343C2.9, RP11-458D21.5, RP11-613M10.8, RP11-80H5.5, RP11-872D17.8, RP11-958N24.1, RP4-539M6.19, RP4-733B9.1, RPLP1, RPLP2, RPS28P7, RTEL1-TNFRSF6B, RTN4R, SBK1, SCAND1, SDAD1P1, SEPTIN9, SIPA1,
SIT1, SIX5, SLC16A13, SLC16A3, SLC29A4, SLC2A1, SLC2A3, SLX1B, SMG1P4, SPDYE5, SPNS2, SPON2, SPRY1, SSTR3, STC2, STON1, STX16-NPEPL1, TBC1D3D, TECRP1, THEMIS, TK1, TM7SF2, TMEFF1, TMEM107, TMEM151A,
TMEM160, TMEM44, TPI1, TRAF1, TREX1, TSPAN9, TUBA4A, UNC93B1, UQCC3, UQCRFS1, UQCRFS1P1, USP20, VEGFA, VKORC1, VSIR, WBP1, WDR24, WDR54, XXBAC-BPG32J3.22, ZNF395, ZNF423, ZNF837, ZNHIT2, ZSCAN25, ZSWIM4
